CPC019 HT29 6H-BRD-K79131428-10.0
Homo sapiens, Enrichr library LINCS L1000 Chem Pert

Set type: genes differentially expressed after treatment with a drug or compound
Resource: https://clue.io/

Up-regulated or higher (30):
IGHM CLPX PLS1 ARHGAP28 CRISP1 CCDC144A ATP11B HSPH1 DNMT3L CASP10 C6orf62 MNAT1 DSG2 RFX1 ANXA11 ASRGL1 ABL1 ACP1 CFAP45 PHGDH AKR1C2 CASP8 SLC29A1 ADH5 SLC38A6
CA12 GGA2 GID8 NAXD APOE

Down-regulated or lower (8):
ANKRA2 CD81 EFCAB11 HUS1 LARP1 NTRK2 OR10J1 ZMIZ1
